Organism: Homo sapiens
Source: Enrichr library LINCS L1000 Chem Pert
Set type: genes differentially expressed after treatment with a drug or compound
Resource: https://clue.io/

Up-regulated or higher (45):
- AASS (aminoadipate-semialdehyde synthase)
- AKR1C2 (aldo-keto reductase family 1 member C2)
- ALDH7A1 (aldehyde dehydrogenase 7 family member A1)
- ALG8 (ALG8 alpha-1,3-glucosyltransferase)
- APAF1 (apoptotic peptidase activating factor 1)
- ARHGAP28 (Rho GTPase activating protein 28)
- ARL4C (ARF like GTPase 4C)
- ATP6V0A2 (ATPase H+ transporting V0 subunit a2)
- CCNA1 (cyclin A1)
- CCNA2 (cyclin A2)
- CEACAM3 (CEA cell adhesion molecule 3)
- CHMP4A (charged multivesicular body protein 4A)
- COL18A1 (collagen type XVIII alpha 1 chain)
- CORO1A (coronin 1A)
- DAG1 (dystroglycan 1)
- DHRS12 (dehydrogenase/reductase 12)
- DHRS7 (dehydrogenase/reductase 7)
- DNAH3 (dynein axonemal heavy chain 3)
- DNMT3L (DNA methyltransferase 3 like)
- DRP2 (dystrophin related protein 2)
- EML3 (EMAP like 3)
- EXOG (exo/endonuclease G)
- FAH (fumarylacetoacetate hydrolase)
- FBXO24 (F-box protein 24)
- GADD45A (growth arrest and DNA damage inducible alpha)
- HSPH1 (heat shock protein family H (Hsp110) member 1)
- ISOC1 (isochorismatase domain containing 1)
- ITIH3 (inter-alpha-trypsin inhibitor heavy chain 3)
- KANSL1L (KAT8 regulatory NSL complex subunit 1 like)
- KIF18B (kinesin family member 18B)
- MELK (maternal embryonic leucine zipper kinase)
- MLLT11 (MLLT11 transcription factor 7 cofactor)
- NPY (neuropeptide Y)
- PGM1 (phosphoglucomutase 1)
- PLXNB1 (plexin B1)
- PRCP (prolylcarboxypeptidase)
- RADX (RPA1 related single stranded DNA binding protein, X-linked)
- RFX1 (regulatory factor X1)
- RIPOR1 (RHO family interacting cell polarization regulator 1)
- RNH1 (ribonuclease/angiogenin inhibitor 1)
- SOD2 (superoxide dismutase 2)
- SRPK3 (SRSF protein kinase 3)
- STX1A (syntaxin 1A)
- TAF7L (TATA-box binding protein associated factor 7 like)
- ZNF821 (zinc finger protein 821)

Down-regulated or lower (65):
- AASDHPPT (aminoadipate-semialdehyde dehydrogenase-phosphopantetheinyl transferase)
- AHI1 (Abelson helper integration site 1)
- AKTIP (AKT interacting protein)
- AP2S1 (adaptor related protein complex 2 subunit sigma 1)
- ASGR1 (asialoglycoprotein receptor 1)
- ASMT (acetylserotonin O-methyltransferase)
- B3GALT1 (beta-1,3-galactosyltransferase 1)
- BAHCC1 (BAH domain and coiled-coil containing 1)
- BIN1 (bridging integrator 1)
- BMP4 (bone morphogenetic protein 4)
- BTBD8 (BTB domain containing 8)
- CAMK2B (calcium/calmodulin dependent protein kinase II beta)
- CASKIN2 (CASK interacting protein 2)
- CASP3 (caspase 3)
- CCDC81 (coiled-coil domain containing 81)
- CCL18 (C-C motif chemokine ligand 18)
- CDHR1 (cadherin related family member 1)
- CDX1 (caudal type homeobox 1)
- CISD1 (CDGSH iron sulfur domain 1)
- CMAS (cytidine monophosphate N-acetylneuraminic acid synthetase)
- CYFIP2 (cytoplasmic FMR1 interacting protein 2)
- DAXX (death domain associated protein)
- DDX3X (DEAD-box helicase 3 X-linked)
- DMAC2L (distal membrane arm assembly component 2 like)
- DNASE2 (deoxyribonuclease 2, lysosomal)
- DPH5 (diphthamide biosynthesis 5)
- EIF2AK1 (eukaryotic translation initiation factor 2 alpha kinase 1)
- ELAVL1 (ELAV like RNA binding protein 1)
- ERLIN1 (ER lipid raft associated 1)
- FAM149B1 (family with sequence similarity 149 member B1)
- FERMT2 (FERM domain containing kindlin 2)
- FTSJ1 (FtsJ RNA 2'-O-methyltransferase 1)
- GNPDA1 (glucosamine-6-phosphate deaminase 1)
- GPR137 (G protein-coupled receptor 137)
- GRIA3 (glutamate ionotropic receptor AMPA type subunit 3)
- GRIN1 (glutamate ionotropic receptor NMDA type subunit 1)
- HFE (homeostatic iron regulator)
- IL15 (interleukin 15)
- IL16 (interleukin 16)
- INTS9 (integrator complex subunit 9)
- JMJD6 (jumonji domain containing 6, arginine demethylase and lysine hydroxylase)
- JPT2 (Jupiter microtubule associated homolog 2)
- KBTBD2 (kelch repeat and BTB domain containing 2)
- KCNA6 (potassium voltage-gated channel subfamily A member 6)
- KRT8P12 (keratin 8 pseudogene 12)
- LINC01565 (long independently transcribed non-coding RNA 1565)
- MMP1 (matrix metallopeptidase 1)
- NUSAP1 (nucleolar and spindle associated protein 1)
- PCM1 (pericentriolar material 1)
- PHKB (phosphorylase kinase regulatory subunit beta)
- PIGV (phosphatidylinositol glycan anchor biosynthesis class V)
- POLR2E (RNA polymerase II, I and III subunit E)
- PRMT2IP (PRMT2 interacting protein)
- PTPA (protein phosphatase 2 phosphatase activator)
- RERE (arginine-glutamic acid dipeptide repeats)
- RPAIN (RPA interacting protein)
- RRN3 (RNA polymerase I transcription factor RRN3)
- SH3BP5 (SH3 domain binding protein 5)
- SMNDC1 (survival motor neuron domain containing 1)
- SPTAN1 (spectrin alpha, non-erythrocytic 1)
- TMEM8B (transmembrane protein 8B)
- TSPAN3 (tetraspanin 3)
- TUBB6 (tubulin beta 6 class V)
- XBP1 (X-box binding protein 1)
- ZNF232 (zinc finger protein 232)

Set: CPC014 HCC515 6H-s1095-10.0
